Organism: Homo sapiens
Source: BioGRID ORCS
Library: CRISPR/Cas9-bEXOmiR (MMM sub-library) (CRISPRn, knockout, Cas9)
Format: Pool, phenotype screen
Genes scored: 2323
Analysis: CasTLE
Hit criterion: Score.2 (CasTLE Effect) <= -2.0 AND Score.4 (Log10 (p-value)) > 1.5 OR Score.2 (CasTLE Effect) >= 2.0
Study: Lu A (2018), PMID 30556811

Hits (73):
- IPO8 (importin 8): CasTLE Score 45.5
- NKD2 (NKD inhibitor of Wnt signaling pathway 2): CasTLE Score 43.1
- RFNG (RFNG O-fucosylpeptide 3-beta-N-acetylglucosaminyltransferase): CasTLE Score 42.4
- GET4 (guided entry of tail-anchored proteins factor 4): CasTLE Score 40.1
- SMPD3 (sphingomyelin phosphodiesterase 3): CasTLE Score 38.3
- CHPF2 (chondroitin polymerizing factor 2): CasTLE Score 33.8
- CD1B (CD1b molecule): CasTLE Score 32.6
- BAIAP3 (BAI1 associated protein 3): CasTLE Score 29.8
- SPRR1B (small proline rich protein 1B): CasTLE Score 26.4
- RGPD2 (RANBP2 like and GRIP domain containing 2): CasTLE Score 25.8
- SPTBN2 (spectrin beta, non-erythrocytic 2): CasTLE Score 24
- RHOV (ras homolog family member V): CasTLE Score 23.9
- PDHX (pyruvate dehydrogenase complex component X): CasTLE Score 23.7
- YKT6 (YKT6 vesicular SNARE protein): CasTLE Score 22.3
- HARS2 (histidyl-tRNA synthetase 2, mitochondrial): CasTLE Score 22.1
- DCAKD (dephospho-CoA kinase domain containing): CasTLE Score 20.9
- ARHGEF18 (Rho/Rac guanine nucleotide exchange factor 18): CasTLE Score 20.8
- SUPT6H (SPT6 homolog, histone chaperone and transcription elongation factor): CasTLE Score 20.1
- STX1B (syntaxin 1B): CasTLE Score 20
- LDAH (lipid droplet associated hydrolase): CasTLE Score 19.7
- SLC30A9 (solute carrier family 30 member 9): CasTLE Score 19.3
- LINC02910 (long intergenic non-protein coding RNA 2910): CasTLE Score 19.2
- CYFIP2 (cytoplasmic FMR1 interacting protein 2): CasTLE Score 19
- COLGALT1 (collagen beta(1-O)galactosyltransferase 1): CasTLE Score 19
- SLC27A2 (solute carrier family 27 member 2): CasTLE Score 19
- KISS1 (KiSS-1 metastasis suppressor): CasTLE Score 18.7
- BTAF1 (B-TFIID TATA-box binding protein associated factor 1): CasTLE Score 18.2
- ACTN2 (actinin alpha 2): CasTLE Score 18
- PAGE2B (PAGE family member 2B): CasTLE Score 17.9
- PKD2L1 (polycystin 2 like 1, transient receptor potential cation channel): CasTLE Score 17.7
- ZFYVE1 (zinc finger FYVE-type containing 1): CasTLE Score 17.7
- MCF2 (MCF.2 cell line derived transforming sequence): CasTLE Score 17.4
- XAF1 (XIAP associated factor 1): CasTLE Score 17.3
- SYPL1 (synaptophysin like 1): CasTLE Score 17.2
- PLEKHH3 (pleckstrin homology, MyTH4 and FERM domain containing H3): CasTLE Score 17.2
- CHCHD4 (coiled-coil-helix-coiled-coil-helix domain containing 4): CasTLE Score 17.1
- ELOVL1 (ELOVL fatty acid elongase 1): CasTLE Score 17.1
- NPHP1 (nephrocystin 1): CasTLE Score 17
- PPP1R27 (protein phosphatase 1 regulatory subunit 27): CasTLE Score 16.8
- OGFOD3 (2-oxoglutarate and iron dependent oxygenase domain containing 3): CasTLE Score 16.7
- RPS12 (ribosomal protein S12): CasTLE Score 16.7
- NXPE3 (neurexophilin and PC-esterase domain family member 3): CasTLE Score 16.5
- PUS3 (pseudouridine synthase 3): CasTLE Score 16.4
- KRT39 (keratin 39): CasTLE Score 16
- KRT6B (keratin 6B): CasTLE Score 15.8
- THRSP (thyroid hormone responsive): CasTLE Score 15.7
- MRPL57 (mitochondrial ribosomal protein L57): CasTLE Score 15.4
- MTFR2 (mitochondrial fission regulator 2): CasTLE Score 15.3
- TUBAL3 (tubulin alpha like 3): CasTLE Score 13.6
- PEX11B (peroxisomal biogenesis factor 11 beta): CasTLE Score 13.4
- PHAF1 (phagophore assembly factor 1): CasTLE Score 13.1
- OXLD1 (oxidoreductase like domain containing 1): CasTLE Score 11.7
- UGT2B10 (UDP glucuronosyltransferase family 2 member B10): CasTLE Score 10.4
- NOC4L (nucleolar complex associated 4 homolog): CasTLE Score 9.57
- SRD5A3 (steroid 5 alpha-reductase 3): CasTLE Score 9.5
- CYP4F3 (cytochrome P450 family 4 subfamily F member 3): CasTLE Score 9.4
- NOA1 (nitric oxide associated 1): CasTLE Score 9.36
- MCOLN3 (mucolipin TRP cation channel 3): CasTLE Score 9.34
- SREK1 (splicing regulatory glutamic acid and lysine rich protein 1): CasTLE Score 9.16
- MARCKSL1 (MARCKS like 1): CasTLE Score 9
- WDHD1 (WD repeat and HMG-box DNA binding protein 1): CasTLE Score 8.68
- GREB1 (growth regulating estrogen receptor binding 1): CasTLE Score 6.82
- RPS16 (ribosomal protein S16): CasTLE Score 6.22
- ARHGAP17 (Rho GTPase activating protein 17): CasTLE Score 4.64
- CTU2 (cytosolic thiouridylase subunit 2): CasTLE Score 4.48
- PITPNM2 (phosphatidylinositol transfer protein membrane associated 2): CasTLE Score 4.48
- MRPS18C (mitochondrial ribosomal protein S18C): CasTLE Score 3.64
- BDH2 (3-hydroxybutyrate dehydrogenase 2): CasTLE Score 2.67
- HVCN1 (hydrogen voltage gated channel 1): CasTLE Score 2.58
- TRMT2B (tRNA methyltransferase 2B): CasTLE Score 2.48
- HGS (hepatocyte growth factor-regulated tyrosine kinase substrate): CasTLE Score 0.754
- SYNPO2L (synaptopodin 2 like): CasTLE Score 0.734
- TEKT2 (tektin 2): CasTLE Score 0.592

Screen: Extracellular vesicle release effector genes in K-562
Genes with a negative effect score show reduced extracellular bEXOmiR abundance upon deletion and normally act to acitvate EV production|Genes with a positive effect score show increased extracellular bEXOmiR abundance upon deletion and normally act to suppress EV production
Cells: K-562 (Chronic Myeloid Leukemia Cell Line)
Setup: Timecourse, 48 Hours
Phenotype: vesicle distribution
